Organism: Homo sapiens
Source: Harmonizome dataset CM4AI KOLF21J CRISPRi Gene Perturbation Atlas
Set type: gene perturbation
Association: gene-gene perturbation associations by differential expression of gene A following perturbation of gene B
Measurement: gene expression by RNA-seq

Increased expression (245):
HRH1, GAGE10, GH1, MT1M, CETP, ATP10B, FAM221B, SLC38A3, LRRC73, ADIRF, PRR29, MANSC4, AKR1D1, PEBP4, DES, ZFP28, TMEM171, FZD1, PTPN22, TBC1D28, ANKRD7, OR4D9, LHX6, YPEL4, TMEM275,
CFAP100, GPR52, SLC26A9, ITIH6, UGT1A8, VWA5B2, TRPV6, ZSCAN5B, ZACN, OPRL1, NFAM1, GJA9, PIGZ, WEE2, USH1G, TRPC6, SPACA1, OR10A6, B3GALT2, SLC28A3, KCNE4, SOWAHB, SHE, GYS2, B3GNT6,
SLC2A2, MPL, OR2J2, IKZF1, TRAT1, C2orf78, ACY3, DUSP10, RLBP1, TMEM229A, KRABD1, MGAT4D, SPI1, HTRA4, OR2T8, FRG2C, TAF9B, PIRT, FOXC2, WNT16, MAGIX, ALX4, LOC124906892, LY6S, SPEGNB,
FAM240C, ADAMTSL4-AS2, C17orf113, PEAK3, TMEM225B, SPATA46, CCN6, FAM240B, TBX10, C15orf62, KL, BHLHA9, IL5, HAPLN2, OR8D4, AGT, CHRD, CNTFR, OASL, NKX2-2, PCDHA1, KLRF1, OR2L2, PRDM7, C4orf50,
TINAG, GDF7, ARMC12, FAM131C, SAMD15, C6, SLC12A3, PLEKHD1, FOXD1, TLDC2, KRT15, KCNS2, AQP7, CXCR6, WFDC8, ARHGAP40, SPATA4, TAF7L, IL19, S100A14, DQX1, SMIM22, APOB, VAX2, CCDC152,
CALHM3, BRDT, ERICH3, GP2, LRRK2, C8G, DLX6, CXorf58, MB, GOLGA8N, GALNTL5, LY6G6C, FOXS1, PHOX2A, ITGAD, GBX1, SERPINB5, PRH2, OTOP2, CTSS, NCR3, LRRC25, MYLK2, LGALS14, CAPSL,
ITGAM, TGM6, RAB7B, TMEM176A, ASCL1, DNAH2, WDFY4, GHRH, PRKG2, IRX5, PPY, NR2F2, RHOJ, AMDHD1, CD33, PGM5, DHRS7C, CARD9, INCA1, TARDBP, BET1, PRRG3, PTEN, PWP1, TUNAR,
AP5Z1, GLUL, MAMLD1, RNF39, ACSM1, LPAR6, CYB561D1, ETV7, EIF3M, NPIPB4, MRPL27, PCDHGA5, MMP26, AGBL3, PCM1, MAPT, FBXO44, RYK, RUNDC1, PPP1R7, SLC35F6, OR2A1, NTHL1, PAFAH1B2, WDR87,
CYTIP, STYXL2, SMARCD1, RAD21L1, SLC31A2, TMEM242, CFAP70, HSPB8, AQP5, LRRN4, DLG1, CD70, AKR1C3, MLX, CRIP2, CBLIF, LRRK1, KMT2E, HARS1, TATDN3, SNAPC2, LNPK, CATSPER2, FOXP4, UBE2N,
PIK3R4, ACADS, TENT5B, VPS54, PATL1, PSMD8, BLTP3B, RDH13, ATP6V1G2, CBY3, WDR54, SRRM3, MMP24OS, NUS1, SMIM10L2B, B3GAT1, PFKL, ATG9B, SSR1, SLC35F4

Decreased expression (105):
- SYDE1 (synapse defective Rho GTPase activating protein 1)
- C5orf47 (chromosome 5 open reading frame 47)
- TMPRSS5 (transmembrane serine protease 5)
- RASL12 (RAS like family 12)
- CERT1 (ceramide transporter 1)
- INHA (inhibin subunit alpha)
- OIT3 (oncoprotein induced transcript 3)
- PKD2L1 (polycystin 2 like 1, transient receptor potential cation channel)
- BTNL8 (butyrophilin like 8)
- LCP2 (lymphocyte cytosolic protein 2)
- OPRK1 (opioid receptor kappa 1)
- STAB1 (stabilin 1)
- DDTL (D-dopachrome tautomerase like)
- OVGP1 (oviductal glycoprotein 1)
- RSPH14 (radial spoke head 14 homolog)
- UPK1B (uroplakin 1B)
- BTLA (B and T lymphocyte associated)
- ADAM21 (ADAM metallopeptidase domain 21)
- HIPK4 (homeodomain interacting protein kinase 4)
- SERPINB3 (serpin family B member 3)
- CITED1 (Cbp/p300 interacting transactivator with ED-rich tail 1)
- EPOP (elongin BC and polycomb repressive complex 2 associated protein)
- NPIPA7 (nuclear pore complex interacting protein family member A7)
- PFN4 (profilin family member 4)
- KCNRG (potassium channel regulator)
- COL15A1 (collagen type XV alpha 1 chain)
- RELN (reelin)
- LOXL4 (lysyl oxidase like 4)
- NUTM2G (NUT family member 2G)
- OSBPL7 (oxysterol binding protein like 7)
- ZNF497 (zinc finger protein 497)
- IGSF10 (immunoglobulin superfamily member 10)
- CRYBB1 (crystallin beta B1)
- MAP4K1 (mitogen-activated protein kinase kinase kinase kinase 1)
- CYP2U1 (cytochrome P450 family 2 subfamily U member 1)
- RHOG (ras homolog family member G)
- HHIPL1 (HHIP like 1)
- ELOVL2 (ELOVL fatty acid elongase 2)
- ZNF493 (zinc finger protein 493)
- RBP5 (retinol binding protein 5)
- ZKSCAN5 (zinc finger with KRAB and SCAN domains 5)
- MPI (mannose phosphate isomerase)
- NPIPB11 (nuclear pore complex interacting protein family member B11)
- CDC26 (cell division cycle 26)
- GUF1 (GTP binding elongation factor GUF1)
- RBBP4 (RB binding protein 4, chromatin remodeling factor)
- ADAMTS12 (ADAM metallopeptidase with thrombospondin type 1 motif 12)
- COL21A1 (collagen type XXI alpha 1 chain)
- CTBP1 (C-terminal binding protein 1)
- SEMA3E (semaphorin 3E)
- LZTFL1 (leucine zipper transcription factor like 1)
- AFG3L2 (AFG3 like matrix AAA peptidase subunit 2)
- DUSP4 (dual specificity phosphatase 4)
- CDKN1A (cyclin dependent kinase inhibitor 1A)
- STX19 (syntaxin 19)
- AMN1 (antagonist of mitotic exit network 1 homolog)
- GUCD1 (guanylyl cyclase domain containing 1)
- CHD3 (chromodomain helicase DNA binding protein 3)
- SAMD8 (sterile alpha motif domain containing 8)
- POM121L2 (POM121 transmembrane nucleoporin like 2)
- GBA1 (glucosylceramidase beta 1)
- MARCHF9 (membrane associated ring-CH-type finger 9)
- GLIPR1 (GLI pathogenesis related 1)
- C19orf84 (chromosome 19 open reading frame 84)
- TIMM17B (translocase of inner mitochondrial membrane 17B)
- CAMTA1 (calmodulin binding transcription activator 1)
- RBM38 (RNA binding motif protein 38)
- FAM32A (family with sequence similarity 32 member A)
- CRB2 (crumbs cell polarity complex component 2)
- CIPC (CLOCK interacting pacemaker)
- PLEKHM3 (pleckstrin homology domain containing M3)
- LACTB (lactamase beta)
- DUSP2 (dual specificity phosphatase 2)
- MPZ (myelin protein zero)
- AGRN (agrin)
- SLC47A2 (solute carrier family 47 member 2)
- CRTC3 (CREB regulated transcription coactivator 3)
- ZKSCAN2 (zinc finger with KRAB and SCAN domains 2)
- RER1 (retention in endoplasmic reticulum sorting receptor 1)
- FAM50B (family with sequence similarity 50 member B)
- CSGALNACT1 (chondroitin sulfate N-acetylgalactosaminyltransferase 1)
- ECHDC2 (enoyl-CoA hydratase domain containing 2)
- PDCD4 (programmed cell death 4)
- DPYSL4 (dihydropyrimidinase like 4)
- DENND5B (DENN domain containing 5B)
- GNB1L (G protein subunit beta 1 like)
- ARHGAP33 (Rho GTPase activating protein 33)
- CCNB2 (cyclin B2)
- DPEP1 (dipeptidase 1)
- GJC3 (gap junction protein gamma 3)
- LRCH2 (leucine rich repeats and calponin homology domain containing 2)
- TYK2 (tyrosine kinase 2)
- XKR8 (XK related 8)
- JMY (junction mediating and regulatory protein, p53 cofactor)
- PSMC1 (proteasome 26S subunit, ATPase 1)
- B9D2 (B9 domain containing 2)
- PIWIL2 (piwi like RNA-mediated gene silencing 2)
- RPL36A (ribosomal protein L36a)
- SLFNL1 (schlafen like 1)
- CDC42SE2 (CDC42 small effector 2)
- SPART (spartin)
- NFKBID (NFKB inhibitor delta)
- TUBD1 (tubulin delta 1)
- AEBP1 (AE binding protein 1)
- GJA1 (gap junction protein alpha 1)

Gene list: TPRX1
tetrapeptide repeat homeobox 1 (NCBI Entrez Gene Database, 284355)
